Decitabine_NCI-H2030
Homo sapiens, Harmonizome dataset Tahoe Therapeutics Tahoe 100M Perturbation Atlas

Decitabine perturbation in NCI-H2030 cell line (Tahoe Therapeutics)

Set type: drug perturbation
Association: gene-drug perturbation associations by differential expression of gene following drug perturbation
Measurement: gene expression by RNA-seq

Increased expression (100):
- HSP90AB1 (heat shock protein 90 alpha family class B member 1)
- EEF2 (eukaryotic translation elongation factor 2)
- HSP90AA1 (heat shock protein 90 alpha family class A member 1)
- TM4SF1 (transmembrane 4 L six family member 1)
- RPL3 (ribosomal protein L3)
- TPM3 (tropomyosin 3)
- PABPC1 (poly(A) binding protein cytoplasmic 1)
- LOC112694756 (uncharaterized LOC112694756)
- HSP90B1 (heat shock protein 90 beta family member 1)
- HSPA5 (heat shock protein family A (Hsp70) member 5)
- HSPA8 (heat shock protein family A (Hsp70) member 8)
- RPS4Y1 (ribosomal protein S4 Y-linked 1)
- MYH9 (myosin heavy chain 9)
- PTMA (prothymosin alpha)
- RPL4 (ribosomal protein L4)
- UBC (ubiquitin C)
- RPL23 (ribosomal protein L23)
- FGB (fibrinogen beta chain)
- CALR (calreticulin)
- EIF4A1 (eukaryotic translation initiation factor 4A1)
- TOP2A (DNA topoisomerase II alpha)
- APP (amyloid beta precursor protein)
- RPL19 (ribosomal protein L19)
- TXNRD1 (thioredoxin reductase 1)
- NPM1 (nucleophosmin 1)
- SPTBN1 (spectrin beta, non-erythrocytic 1)
- PKM (pyruvate kinase M1/2)
- PPP3CA (protein phosphatase 3 catalytic subunit alpha)
- FTL (ferritin light chain)
- PDIA6 (protein disulfide isomerase family A member 6)
- YBX1 (Y-box binding protein 1)
- HNRNPA1 (heterogeneous nuclear ribonucleoprotein A1)
- TFPI2 (tissue factor pathway inhibitor 2)
- NQO1 (NAD(P)H quinone dehydrogenase 1)
- TPI1 (triosephosphate isomerase 1)
- DYNC1H1 (dynein cytoplasmic 1 heavy chain 1)
- RHOA (ras homolog family member A)
- SNRNP200 (small nuclear ribonucleoprotein U5 subunit 200)
- RPS27A (ribosomal protein S27a)
- PPIA (peptidylprolyl isomerase A)
- PRKDC (protein kinase, DNA-activated, catalytic subunit)
- DNAJC5 (DnaJ heat shock protein family (Hsp40) member C5)
- AP2B1 (adaptor related protein complex 2 subunit beta 1)
- EEF1A1 (eukaryotic translation elongation factor 1 alpha 1)
- EEF1G (eukaryotic translation elongation factor 1 gamma)
- HDGF (heparin binding growth factor)
- ITGB1 (integrin subunit beta 1)
- RPS12 (ribosomal protein S12)
- LANCL1 (LanC like glutathione S-transferase 1)
- HNRNPA2B1 (heterogeneous nuclear ribonucleoprotein A2/B1)
- HSPD1 (heat shock protein family D (Hsp60) member 1)
- PLEC (plectin)
- KHDC4 (KH domain containing 4, pre-mRNA splicing factor)
- AHNAK (AHNAK nucleoprotein)
- H1-4 (H1.4 linker histone, cluster member)
- RAD21 (RAD21 cohesin complex component)
- TPX2 (TPX2 microtubule nucleation factor)
- MKI67 (marker of proliferation Ki-67)
- PPP1R15A (protein phosphatase 1 regulatory subunit 15A)
- ENO1 (enolase 1)
- USP3 (ubiquitin specific peptidase 3)
- HNRNPU (heterogeneous nuclear ribonucleoprotein U)
- CTNNA1 (catenin alpha 1)
- STMN1 (stathmin 1)
- HSPA9 (heat shock protein family A (Hsp70) member 9)
- HNRNPA3 (heterogeneous nuclear ribonucleoprotein A3)
- SLC38A2 (solute carrier family 38 member 2)
- CASC3 (CASC3 exon junction complex subunit)
- FLNA (filamin A)
- HYOU1 (hypoxia up-regulated 1)
- CSDE1 (cold shock domain containing E1)
- HNRNPH3 (heterogeneous nuclear ribonucleoprotein H3)
- KIF5B (kinesin family member 5B)
- TPD52 (tumor protein D52)
- SUPT5H (SPT5 homolog, DSIF elongation factor subunit)
- HDLBP (high density lipoprotein binding protein)
- ATP5F1B (ATP synthase F1 subunit beta)
- SET (SET nuclear proto-oncogene)
- MYL6 (myosin light chain 6)
- NUCKS1 (nuclear casein kinase and cyclin dependent kinase substrate 1)
- RRM2 (ribonucleotide reductase regulatory subunit M2)
- EIF4A2 (eukaryotic translation initiation factor 4A2)
- SF3B2 (splicing factor 3b subunit 2)
- SPAG5 (sperm associated antigen 5)
- HNRNPH1 (heterogeneous nuclear ribonucleoprotein H1)
- APLP2 (amyloid beta precursor like protein 2)
- RPL7 (ribosomal protein L7)
- CALM2 (calmodulin 2)
- ANLN (anillin, actin binding protein)
- IQGAP1 (IQ motif containing GTPase activating protein 1)
- RPS18 (ribosomal protein S18)
- EIF3A (eukaryotic translation initiation factor 3 subunit A)
- VPS72 (vacuolar protein sorting 72 homolog)
- PRPF8 (pre-mRNA processing factor 8)
- YWHAE (tyrosine 3-monooxygenase/tryptophan 5-monooxygenase activation protein epsilon)
- SLC2A3 (solute carrier family 2 member 3)
- GAPDH (glyceraldehyde-3-phosphate dehydrogenase)
- YWHAQ (tyrosine 3-monooxygenase/tryptophan 5-monooxygenase activation protein theta)
- EIF4H (eukaryotic translation initiation factor 4H)
- SYNCRIP (synaptotagmin binding cytoplasmic RNA interacting protein)

Decreased expression (100):
ROBO2, PDE4D, THSD4, PITPNC1, DOCK4, IGFBP3, FNDC3B, CMIP, SAMD4A, EGFR, MT2A, BICC1, SHANK2, SIPA1L1, SMOC1, GLIS3, PARD3, MAML3, TMSB10, IGF2, PYGL, SVIL, VPS13B, SRGAP1, ARHGAP26,
GBE1, NEGR1, BASP1, IMMP2L, DST, KYNU, USP34, ERO1A, DOCK5, FTH1, OSMR, EFNA5, EHBP1, MTHFD1L, NFAT5, RAD51B, TTC28, PTPRM, AGAP1, FMNL2, NAV3, EGR1, UTRN, NRG1, PM20D1,
ATXN1, ZBTB20, HERC4, ASAP1, KCNMA1, PLOD2, PDLIM5, BABAM2, EDIL3, ZSWIM6, PHLDB2, TBC1D8, EXOC6B, ALCAM, HDAC9, LPP, FOXP1, UBASH3B, NEBL, CSGALNACT1, ERBIN, ARIH1, GSK3B, TFPI, HIVEP2,
EIF4G3, GRAMD1B, PCNX4, WWOX, EXT1, MAP3K20, NF1, NHSL1, TRIO, SUPT3H, TBC1D5, ASH1L, CUX1, ARHGEF28, BIRC6, PATJ, RERE, MSRB3, NHS, CXCL8, AK1, IER3, SLC35F3, RAB7A, ANKRD12
